Organism: Homo sapiens
Source: CM4AI KOLF21J CRISPRi Gene Perturbation Atlas, Harmonizome

Up-regulated genes (242):
KCNMB1 SLC23A2 RIDA CACNA2D1 SLC6A20 KISS1R KCNG1 PCDHAC1 KCNK3 PRDM1 RNF41 CEBPA MYO1G LYPD5 SAG CRTAP PLA1A GPR34 HLA-DPA1 FNDC1 AGO2 FLT3LG SPMIP10 PTGS1 FOXI2
KLHL41 LRRC3 SMIM36 TRIM54 UBE2G1 RGS22 FOXJ3 SH3GLB1 ZACN GPR3 IAPP LVRN C17orf113 TEPSIN MORC1 UPK1A PNLIPRP1 IL15 LRIT3 ANKRD55 LMOD3 SOST ZNF589 DYRK1A HCK
IQCJ SMC1B LY6G6C CREB3L3 C2orf92 SOCS7 SPNS2 SREBF1 FOXR1 SYT15B C9orf57 ZNF132 SYCP3 DRD2 LAMB3 CD248 AKNAD1 SLC5A5 LYPLAL1 GPR55 LTA4H GGACT F2 IL23R IMPG2
LARGE2 BTNL2 TRMT9B HHIPL1 SERAC1 GIPC3 SEC16A UBA7 MRPS9 KCNE1 HPDL GPX7 EGR3 MEIKIN ZNF235 NPBWR1 CCK ZCCHC12 PHLPP1 CD226 ZNF471 SOWAHB KCTD4 MPIG6B UNC50
KCNAB1 AHNAK2 FGF5 GRM6 PRRG4 NEU4 BSPH1 GPBAR1 CDKN1B AP1G2 CDKN2B CD300A CREBZF CFAP299 AKAP14 DES BTN1A1 ITGA10 RSPH4A EFNA1 CYP3A43 TPH1 WNT5A PPP1R14C OC90
TREX2 ARB2A PLCZ1 FZD1 ANKRD30A PCDH20 PPP1R16A ATP2A3 DVL3 CLEC4D LRRC8E CCDC170 SMKR1 ASB18 PLAC8 MMP3 SGCA COPG1 FAM222A HCRTR1 MIA ABCA13 ADGRL2 ANKRD12 KCNG2
SLX1B GTSF1 ZNF226 CFHR4 BHLHE41 CDH10 DNAAF8 AGFG2 DNAJC11 DCST2 LRRC74B EBF2 RLIG1 CDKN2C OLFM4 RAB12 VPS33B IBA57 NPIPA7 AP3B1 ADAMTSL2 PCDHGB7 GSTT2B GNLY CHRM2
CHRNA10 ANKRD65 LEPROTL1 ADIRF SAXO1 STRIT1 NACA2 TAP1 ABCG2 MOBP SLC4A9 LRRC73 SPEM1 ABCA10 BTBD19 ALDOB RTL5 SNX22 PRG4 IRGM GLRA2 DCST1 RNF39 LOC122526780 NPAP1
RSPH1 NLRP5 IMMP2L APOA1 CYP26A1 CRYBB3 ZBTB22 ERGIC2 ABI3 SCML4 IL17RA LRRC32 ADRB2 RNASE9 PVALEF MS4A6E MUSK TSHR TBX1 BCLAF1 ELMOD1 KLK11 FERRY3 FAM120A THSD1
TNFRSF13C ALB LOC114841035 OR10AG1 PDE6C MS4A5 SLC34A1 NR1H4 NUP58 LHX1 SLC16A12 PIWIL3 APOL6 DMRT1 MAP3K4 TMEM201 SOAT2

Silenced gene: ZNF511
